CPC006 PC3 24H-sb 216763-10.0
Homo sapiens, Enrichr library LINCS L1000 Chem Pert

Set type: genes differentially expressed after treatment with a drug or compound
Resource: https://clue.io/

Up-regulated or higher (28):
AASS, ADH5, AMACR, ASRGL1, ATP5F1D, C6orf62, COPZ2, DAP, DNAH6, DPM3, EFCAB11, EIF1AX, EPAS1, HOMER2, IFT122, IL13RA1, NOS3, PROM1, SIRT3, SLC27A3, SPAG7, TFAP2A, TMEM156, WWC2, YKT6,
YME1L1, ZC3H7B, ZNF148

Down-regulated or lower (20):
- CASP6 (caspase 6)
- AKT1 (AKT serine/threonine kinase 1)
- F3 (coagulation factor III, tissue factor)
- BHLHE40 (basic helix-loop-helix family member e40)
- C11orf71 (chromosome 11 open reading frame 71)
- WASF3 (WASP family member 3)
- CDKN2D (cyclin dependent kinase inhibitor 2D)
- PTPN21 (protein tyrosine phosphatase non-receptor type 21)
- TRIM2 (tripartite motif containing 2)
- GRK3 (G protein-coupled receptor kinase 3)
- ATP5MJ (ATP synthase membrane subunit j)
- MTERF3 (mitochondrial transcription termination factor 3)
- CLINT1 (clathrin interactor 1)
- ACOX1 (acyl-CoA oxidase 1)
- STMN1 (stathmin 1)
- B4GALT7 (beta-1,4-galactosyltransferase 7)
- AMACR (alpha-methylacyl-CoA racemase)
- COA1 (cytochrome c oxidase assembly factor 1)
- LINC00574 (long independently transcribed non-coding RNA 574)
- PSMB10 (proteasome 20S subunit beta 10)
